Set: AD-34-TG29_0.01uM
Species: Homo sapiens
Database: Harmonizome dataset NIBR DRUG-seq U2OS MoA Box Gene Expression Profiles
Description: Dose=0.01uM, 3-(Indol-3-yl)propionic acid, beta-Amyloid (Abeta) Protein Neurotoxicity Inhibitors;Free Radical Scavengers targeting APP (Novartis, 3744)
Link: https://pubchem.ncbi.nlm.nih.gov/compound/3744
Set type: drug perturbation
Association: gene-drug perturbation associations by differential expression of gene following drug perturbation
Measurement: gene expression by RNA-seq

Increased expression (3):
- NDUFA11 (NADH:ubiquinone oxidoreductase subunit A11)
- SLC12A7 (solute carrier family 12 member 7)
- RPL35 (ribosomal protein L35)

Decreased expression (71):
- C6orf62 (chromosome 6 open reading frame 62)
- LSM6 (LSM6 homolog, U6 small nuclear RNA and mRNA degradation associated)
- ERCC3 (ERCC excision repair 3, TFIIH core complex helicase subunit)
- TPRG1L (tumor protein p63 regulated 1 like)
- SEC61G (SEC61 translocon subunit gamma)
- TMEM158 (transmembrane protein 158)
- LINC02762 (long independently transcribed non-coding RNA 2762)
- STARD3NL (STARD3 N-terminal like)
- HPCAL1 (hippocalcin like 1)
- DHRS2 (dehydrogenase/reductase 2)
- PELO (pelota mRNA surveillance and ribosome rescue factor)
- METTL9 (methyltransferase 9, His-X-His N1(pi)-histidine)
- PACS2 (phosphofurin acidic cluster sorting protein 2)
- DCPS (decapping enzyme, scavenger)
- TRNP1 (TMF1 regulated nuclear protein 1)
- PAXX (PAXX non-homologous end joining factor)
- VRK3 (VRK serine/threonine kinase 3)
- VAPB (VAMP associated protein B and C)
- SLC52A2 (solute carrier family 52 member 2)
- IBA57 (iron-sulfur cluster assembly factor IBA57)
- MAP7D1 (MAP7 domain containing 1)
- MAPRE1 (microtubule associated protein RP/EB family member 1)
- OSTC (oligosaccharyltransferase complex non-catalytic subunit)
- OAZ1 (ornithine decarboxylase antizyme 1)
- RAD51 (RAD51 recombinase)
- SRSF4 (serine and arginine rich splicing factor 4)
- DNAJB11 (DnaJ heat shock protein family (Hsp40) member B11)
- MBD1 (methyl-CpG binding domain protein 1)
- NT5C2 (5'-nucleotidase, cytosolic II)
- SLC31A1 (solute carrier family 31 member 1)
- CTNNBIP1 (catenin beta interacting protein 1)
- USP14 (ubiquitin specific peptidase 14)
- OGFR (opioid growth factor receptor)
- FKBP4 (FKBP prolyl isomerase 4)
- POC1A (POC1 centriolar protein A)
- SLC39A1 (solute carrier family 39 member 1)
- MED22 (mediator complex subunit 22)
- ITM2C (integral membrane protein 2C)
- INTS10 (integrator complex subunit 10)
- CLCN7 (Cl-/H+ antiporter 7)
- YWHAG (tyrosine 3-monooxygenase/tryptophan 5-monooxygenase activation protein gamma)
- DMAC2 (distal membrane arm assembly component 2)
- PARP12 (poly(ADP-ribose) polymerase family member 12)
- MRPS2 (mitochondrial ribosomal protein S2)
- LPIN2 (lipin 2)
- UGGT1 (UDP-glucose glycoprotein glucosyltransferase 1)
- FAM174C (family with sequence similarity 174 member C)
- TPM3 (tropomyosin 3)
- MRPL15 (mitochondrial ribosomal protein L15)
- ZDHHC24 (zDHHC palmitoyltransferase 24)
- TNPO1 (transportin 1)
- CAMK2N1 (calcium/calmodulin dependent protein kinase II inhibitor 1)
- EDC4 (enhancer of mRNA decapping 4)
- C1orf216 (chromosome 1 open reading frame 216)
- MAP2K3 (mitogen-activated protein kinase kinase 3)
- UTP6 (UTP6 small subunit processome component)
- ID1 (inhibitor of DNA binding 1)
- JDP2 (Jun dimerization protein 2)
- EHMT2 (euchromatic histone lysine methyltransferase 2)
- TK1 (thymidine kinase 1)
- TOR4A (torsin family 4 member A)
- ZNF32 (zinc finger protein 32)
- JPT2 (Jupiter microtubule associated homolog 2)
- ETFB (electron transfer flavoprotein subunit beta)
- PLEKHG2 (pleckstrin homology and RhoGEF domain containing G2)
- TIMM10B (translocase of inner mitochondrial membrane 10B)
- APH1A (aph-1A gamma-secretase subunit)
- RBM39 (RNA binding motif protein 39)
- PABPC1L (poly(A) binding protein cytoplasmic 1 like)
- TAC4 (tachykinin precursor 4)
- CCM2 (CCM2 scaffold protein)
